# MYLK_knockdown_49_GSE14525

Organism: Homo sapiens
Source: Enrichr library Kinase Perturbations from GEO
Set type: genes differentially expressed after knockdown, knockout, mutation or overexpression of the named gene
Resource: http://www.ncbi.nlm.nih.gov/geo/

Up-regulated or higher (300):
CHD4, DDX17, ANKRD24, CCDC141, SORL1, OTUD3, FUBP1, MTOR, FOXK1, DUSP13B, APOB, ABL1, ERMARD, SPG11, KMT2C, TTLL11, SAXO2, PLA2G4C, ZNF444, C14orf93, E2F8, TNFRSF13B, NCAPH2, CEACAM18, CES5A,
MUTYH, ATP1A3, SUPT16H, NFIB, NOTCH2, VPS33A, ACO1, ZBTB7A, PRDX6, REM1, LRRC73, ZZEF1, THEMIS, FAT1, NEU1, ZNF777, ATP2B1, SHCBP1L, ZBTB17, SLC22A15, RIOX2, ABHD2, CHERP, DSCC1, VASN,
PTRH1, TCEAL9, NCKAP1, FLCN, MPZ, ATP13A4, WDFY3, ANXA6, MIA3, ZNF483, CYP2F1, C4orf51, ALDOB, CCDC169-SOHLH2, POLR3K, RNF145, ACP1, NHERF1, GPT, LRIG1, EPN2, ERCC1, KCNC4, MBNL1, GGT1,
DUS3L, USP48, CROT, EIF3C, DBH, R3HDM1, NEDD4L, ABCD3, PLEKHG3, KCND3, H1-10, IPO4, SUZ12, PRKG2, MRAS, ACAT2, LYZ, NETO1, SCARF1, HM13, FBXO2, CCP110, SERPIND1, MARVELD3, EGLN1,
FPGS, ATP2B2, AGPAT1, REXO1, SNED1, CSTF1, ERCC6L, FCGBP, TNFRSF13C, CEP135, PTPRS, IFT57, APBB2, ZDHHC13, KIN, TBCE, CRYBG2, KIAA1614, MAPKBP1, MLXIP, INTS2, RAP1GDS1, CP, STK36, ZCCHC4,
SMCR8, CAMK2G, DAG1, ENTPD7, PDPN, ALAS1, MID1IP1, SCGB1A1, C16orf96, DMTF1, CCDC187, TET1, GFM2, C3, BBS4, SUPT5H, HS1BP3, PHRF1, CYBRD1, SMC6, SKI, ACTB, TM7SF3, RALGAPB, IL17RB,
ASH1L, HEBP2, CDC26, POLR2B, TSC1, NR6A1, ASB6, CNTRL, BAZ2B, SLC35E1, MMP12, TATDN3, FOXD4, EP400, KIF20A, SFPQ, MCM4, IQGAP2, SIGLEC10, GRIA1, DYNLT2B, RGS20, FAM53A, MYO5C, ZNF592,
EXPH5, RTTN, ANKRD33, WWOX, CLCF1, DDB2, HAPLN4, HHIPL1, NEMF, METTL16, PGAP6, CAT, SLC34A2, ARID1A, RNASEL, PLPP2, IDI1, AHDC1, BRD7, SVIL, TEC, CAPN2, SNX19, ARMCX6, SHMT1,
RNF208, GALNT2, BPTF, USP37, USP36, CCDC33, ZNF414, ANKRD6, PERP, DZIP1L, CC2D1B, IARS2, NUP88, SRD5A1, TSR1, FDFT1, DDIT4L, RUFY2, NFATC2, ZNF703, MGAT3, SMIM15, AHNAK2, NECAB2, FBRSL1,
NELFB, RAB12, ACTN1, COX17, ZFP91, KLHL11, ZC3H11A, EVL, TNS1, YLPM1, NFATC3, TOX3, ZBTB5, ANK1, MDM4, BRI3BP, GAREM1, ACSM3, GGT7, TRAT1, TJP1, GEMIN5, SNX22, LAMA5, ASPM,
FCER2, MATCAP2, SCAMP5, OSBPL6, GLYCTK, HNF1B, ENPP4, ANKRD44, C5orf34, ENPP6, PLA2G5, BOC, ILF2, LYL1, JRK, DTNB, CTDSPL, ABLIM1, HAUS3, ZNF292, GALNT10, TBC1D2B, CYP2B6, CYS1, MYH11,
ADAMTS10, CFAP97, SLC46A3, WNT11, BCL2L12, ZNF397, NHSL2, NRIP3, SLC1A5, BTBD9, BAIAP2, TUBA8, PDAP1, NUCLEOLIN, USP7, ATP6V1D, HPS3, IQGAP1, PHF20, PTCH2, SNX11, CIAO3, CYP46A1, ARGLU1, SETX

Down-regulated or lower (300):
FRS2, DNAJC19, RAB21, CCDC34, DSEL, AKIP1, DHRS7, SRRD, HTR7, BICD2, ABRAXAS2, HEATR5B, DHTKD1, CCT3, FEZ2, ANKRD33B, MRPL34, WSB1, SAP30BP, SF3B6, SLC25A5, IMPA2, METRN, NCOA2, FKBP1A,
MAPK8IP1, GLCE, PPIL4, RAB30, LNX1, BLOC1S4, SSU72, ICAM2, KBTBD7, SPATA2, ATP23, WDR59, VOPP1, PHKA1, STX12, SHBG, PSMG2, RYK, CDC42EP2, TRIM25, ATP6V1G1, TNFSF13B, TMEM270, TMPRSS6, AKAP10,
ZNF585A, ARPC3, MPZL1, TMEM132C, RAB5IF, RARA, DESI1, COXFA4L2, CNIH4, GALNT6, ADSS1, CD47, CIB1, FBXL15, GCC1, VPS29, DENND5A, CKLF, SAP18, SDHC, GNA14, ZFYVE16, TLCD3A, RAB35, RUSC1,
CDK2AP1, TMEM82, ZFP37, ZMYND11, PDZRN3, CDK6, PPIC, JKAMP, PAICS, BORCS7, ERCC8, GAS2L1, ACKR3, KLHL25, B3GNT3, ZBTB2, SYAP1, PPP2R2D, SPTLC1, TXNDC15, CCSAP, COL4A1, TRPC3, TCIM, BLTP3B,
RBBP6, SPATA33, DLX6, REPS1, SEC11A, EHD1, DYRK1B, FBLN1, IL27RA, NFAT5, JAK3, DNAH8, TBXA2R, RFXANK, ETV2, IL36B, CDC16, SPAST, PSMB7, SIK2, TUBA1A, BECN1, DPEP1, MARCHF8, TAF10,
SERTAD1, RPL15, NMI, SPAG1, PURB, MED26, PCED1A, ENC1, MOCS2, SAXO6, RBM15B, ATRNL1, SH3PXD2A, PAK1, IP6K3, ADO, ETF1, DNAJC30, CDA, GTF2A2, RPS20, SUCLG1, VPREB3, SCARB2, SLC45A3,
ACD, UBE2L3, CAMLG, RB1, COX11, EIF3E, POP5, GPR174, DDA1, TOMM40, LMAN2, MLEC, TLX2, FBXO42, PIGX, XRCC5, SLC66A2, POLDIP3, PTGR3, S100G, FBXO33, HOXB6, OSGEP, TBCA, STC1,
STEAP1, MYCBP, KRAS, SMAD4, GATD1, LY6E, FZD3, PPP2CA, OXT, NUP62, PDE4B, RASIP1, FBN1, ZC3HC1, KCNF1, TSPAN11, PTH2, C1orf226, HNRNPC, DHRS7B, PPM1A, KCNQ5, TMEM170B, PSME3, KRCC1,
YIF1A, TMED4, HIGD1A, IGFBP7, ZFYVE28, PSMB1, NOSTRIN, SQOR, CIAO2A, TXNDC17, PHB2, SRA1, KATNAL1, TOX4, MOV10L1, SLC35F6, CXCL17, ESAM, SIRT2, ITPKC, PRMT9, VTN, IL4R, NDUFA3, PFDN5,
MRPL32, STYXL1, MXRA8, SESN3, AKAP7, SLIT1, ARL5B, GRPEL2, DOCK8, ATP8B2, PPFIBP1, JAGN1, UBE2B, HEYL, KLHDC2, ALKBH6, DNAJC8, NSG1, TGM2, GSDMD, FEN1, ZBTB24, KEAP1, TNFRSF9, TMED10,
GPSM1, SLC19A3, ANGPTL4, GOLGA7, CRLF2, TMEM143, LSM6, RNPS1, ATP6V0E1, PXDC1, HMGN1, CLOCK, USP49, URGCP, UXT, KBTBD13, VEGFC, RPL7, ARL1, ITIH2, CLPX, UAP1, DACT3, ERAP1, YIPF4,
RBMS2, RHOQ, ELMO2, ATP6AP2, GNG8, ANO8, HDAC4, FGF2, MCTS1, FCGRT, METTL9, NECAP1, NPTX1, ZFP64, LDHA, UBE2F, PHF10, KPNA4, PDLIM7, SEPHS2, PPM1F, TPT1, H1-2, GET3, SGO2

Study: GSE14525
